Organism: Homo sapiens
Source: Harmonizome dataset Tahoe Therapeutics Tahoe 100M Perturbation Atlas
Set type: drug perturbation
Association: gene-drug perturbation associations by differential expression of gene following drug perturbation
Measurement: gene expression by RNA-seq

Increased expression (100):
DDX1, PPP1R15A, KLF10, HIVEP2, CADM1, EGR1, ANK3, DIP2C, CYLD, CXCL8, ASH1L, NFKB1, PCLO, ABCA5, MED13, ACSL3, HNRNPH1, DSCAM, KLF6, MSI2, HNRNPA2B1, MED13L, KMT2C, MYH9, ANKRD33B,
ZC3H11A, PRRC2C, REL, CXCL3, MARCKS, RSRC2, IRF1, NFKBIA, XPO1, HIP1, MYCN, HNRNPC, OGA, EPS8, KMT2E, ALCAM, DDX5, ENAH, H1-0, ARHGEF12, PICALM, NFAT5, LPIN1, PLCB4, RUNX1T1,
IL6ST, DHX9, ZFP36, WAC, ERBIN, RYBP, BRD4, ATP1B1, ICAM1, NALF1, TNFAIP3, TRIM37, SERTAD2, PER1, H3-3B, TIPARP, SSBP2, EXT1, TJP2, PDZRN3, MAP3K1, QKI, ZFAND3, KCNT2, NR1D1,
SMAD3, GPBP1, FSTL3, ATP2B1, SQSTM1, ARHGEF3, ROCK2, YY1AP1, SPTBN1, SLC12A7, LMNA, SETD2, TBL1XR1, TRAF3, ITGAV, ITSN2, KAT6A, TXNIP, ABL2, TNRC6A, ZFP36L1, MAP4K4, PRTG, ZMIZ1, POTEF

Decreased expression (100):
- GAPDH (glyceraldehyde-3-phosphate dehydrogenase)
- GBE1 (1,4-alpha-glucan branching enzyme 1)
- HSPA5 (heat shock protein family A (Hsp70) member 5)
- AKAP12 (A-kinase anchoring protein 12)
- LIMCH1 (LIM and calponin homology domains 1)
- NRG1 (neuregulin 1)
- FAM13A (family with sequence similarity 13 member A)
- NDRG1 (N-myc downstream regulated 1)
- HSP90B1 (heat shock protein 90 beta family member 1)
- MEIS2 (Meis homeobox 2)
- GULP1 (GULP PTB domain containing engulfment adaptor 1)
- SOS1 (SOS Ras/Rac guanine nucleotide exchange factor 1)
- TENT5A (terminal nucleotidyltransferase 5A)
- FMN1 (formin 1)
- RNF213 (ring finger protein 213)
- SCN9A (sodium voltage-gated channel alpha subunit 9)
- PLAT (plasminogen activator, tissue type)
- P4HA1 (prolyl 4-hydroxylase subunit alpha 1)
- NCAM2 (neural cell adhesion molecule 2)
- LGR5 (leucine rich repeat containing G protein-coupled receptor 5)
- P4HB (prolyl 4-hydroxylase subunit beta)
- CD55 (CD55 molecule (Cromer blood group))
- CDH10 (cadherin 10)
- GPC5 (glypican 5)
- MBD5 (methyl-CpG binding domain protein 5)
- ITPRID2 (ITPR interacting domain containing 2)
- MDM2 (MDM2 proto-oncogene)
- STC1 (stanniocalcin 1)
- COL3A1 (collagen type III alpha 1 chain)
- FNBP1 (formin binding protein 1)
- SCD (stearoyl-CoA desaturase)
- PSD3 (pleckstrin and Sec7 domain containing 3)
- CD36 (CD36 molecule (CD36 blood group))
- REV3L (REV3 like, DNA directed polymerase zeta catalytic subunit)
- ESYT2 (extended synaptotagmin 2)
- GARS1 (glycyl-tRNA synthetase 1)
- IARS1 (isoleucyl-tRNA synthetase 1)
- PCDH9 (protocadherin 9)
- ASCC3 (activating signal cointegrator 1 complex subunit 3)
- DLC1 (DLC1 Rho GTPase activating protein)
- LSAMP (limbic system associated membrane protein)
- KDM3A (lysine demethylase 3A)
- PARP14 (poly(ADP-ribose) polymerase family member 14)
- PFKFB4 (6-phosphofructo-2-kinase/fructose-2,6-biphosphatase 4)
- TMTC2 (transmembrane O-mannosyltransferase targeting cadherins 2)
- PHF3 (PHD finger protein 3)
- TTC3 (tetratricopeptide repeat domain 3)
- MAP1B (microtubule associated protein 1B)
- SMYD3 (SET and MYND domain containing 3)
- SLC7A11 (solute carrier family 7 member 11)
- GDF15 (growth differentiation factor 15)
- PTPRD (protein tyrosine phosphatase receptor type D)
- EIF1 (eukaryotic translation initiation factor 1)
- SYT1 (synaptotagmin 1)
- WDR45B (WD repeat domain 45B)
- ERRFI1 (ERBB receptor feedback inhibitor 1)
- RUNX1 (RUNX family transcription factor 1)
- FLNB (filamin B)
- MTHFD1L (methylenetetrahydrofolate dehydrogenase (NADP+ dependent) 1 like)
- TOB1 (transducer of ERBB2, 1)
- PDIA3 (protein disulfide isomerase family A member 3)
- DYNC1H1 (dynein cytoplasmic 1 heavy chain 1)
- BCAT1 (branched chain amino acid transaminase 1)
- EGLN1 (egl-9 family hypoxia inducible factor 1)
- MGAT5 (alpha-1,6-mannosylglycoprotein 6-beta-N-acetylglucosaminyltransferase)
- ANKIB1 (ankyrin repeat and IBR domain containing 1)
- LDHA (lactate dehydrogenase A)
- CD46 (CD46 molecule)
- CADM2 (cell adhesion molecule 2)
- LINGO2 (leucine rich repeat and Ig domain containing 2)
- KPNB1 (karyopherin subunit beta 1)
- PGK1 (phosphoglycerate kinase 1)
- COPA (coat protein complex I subunit alpha)
- DYM (dymeclin)
- NAMPT (nicotinamide phosphoribosyltransferase)
- ATRNL1 (attractin like 1)
- ZCCHC7 (zinc finger CCHC-type containing 7)
- ENO1 (enolase 1)
- CSDE1 (cold shock domain containing E1)
- PLCB1 (phospholipase C beta 1)
- ADGRG6 (adhesion G protein-coupled receptor G6)
- MXI1 (MAX interactor 1, dimerization protein)
- CALU (calumenin)
- LMAN1 (lectin, mannose binding 1)
- LOC112694756 (uncharaterized LOC112694756)
- P4HA2 (prolyl 4-hydroxylase subunit alpha 2)
- DPH6 (diphthamine biosynthesis 6)
- KIAA1958 (KIAA1958)
- PTMA (prothymosin alpha)
- GPRC5A (G protein-coupled receptor class C group 5 member A)
- DIAPH2 (diaphanous related formin 2)
- SEC31A (SEC31 homolog A, COPII component)
- IFIT3 (interferon induced protein with tetratricopeptide repeats 3)
- NREP (neuronal regeneration related protein)
- TIMP2 (TIMP metallopeptidase inhibitor 2)
- RBPJ (recombination signal binding protein for immunoglobulin kappa J region)
- CCDC47 (coiled-coil domain containing 47)
- LRRFIP1 (LRR binding FLII interacting protein 1)
- RNMT (RNA guanine-7 methyltransferase)
- TRIM25 (tripartite motif containing 25)

Gene list: Harringtonine_CHP-212
Harringtonine perturbation in CHP-212 cell line (Tahoe Therapeutics)
